IGF1R knockdown 96h A549
Homo sapiens, Enrichr library L1000 Kinase and GPCR Perturbations

Set type: genes differentially expressed after knockdown, knockout, mutation or overexpression of the named gene
Resource: https://clue.io/

Up-regulated or higher (300):
ACTMAP, ADAM11, ADAM3A, ADAMTS6, ADAMTS7, ADCY2, ADCYAP1, ADRA1A, AKAP13, ALX3, ALX4, APBB3, APOL5, AR, ATP1B2, AVPR1A, B3GALT1, BAIAP3, BMP10, BMP8B, BPY2, BRME1, BRS3, C19orf73, CABP2,
CACNB4, CADM3, CATSPERG, CBFA2T3, CBX2, CCL27, CCR3, CCZ1, CD2BP2, CDADC1, CDHR5, CEP295, CHAD, CHAT, CHRNA4, CLDN17, CLSPN, CNOT4, COQ8B, CRACDL, CRHR1, CRYBB1, CRYBB2, CTAGE11P, CXCL11,
CYLC1, CYLD, CYP2C19, CYP2U1, DBP, DCC, DCLK2, DDO, DDR1-DT, DIAPH2-AS1, DNAH6, DNAH9, DNAJB5, DNAJC17, DRD3, DSCR4, E2F2, EDA, EFHC2, EFNB1, EMSY, EPCIP, ESRRB, EVI5, EVPL,
EWSR1, FAM182A, FAM186A, FBXW4, FCN3, FLJ11292, FLJ20712, FLJ21369, FN3K, FOXE3, FRMD1, FRMPD4, FRYL, GABRB2, GAS8-AS1, GCK, GEMIN8, GFM1, GHRHR, GJA5, GJB5, GK2, GNRH1, GNRHR, GPR19,
GRIA4, GRID2, GRIK1, GRIK2, GRIN2B, GRIP1, GSTT4, GUCA1A, GUCY2F, H4C1, H4C13, HCAR3, HCG9, HCN4, HCRTR1, HESX1, HHLA1, HIGD1B, HNF4A, HR44, HRH4, HS6ST1, HSD3B2, HTN1, IFNA14,
IFNB1, IFNW1, IL17A, IL1A, IL25, IL9R, ITSN1, IVD, JAK3, JMJD4, JPH2, KANK1, KCNB2, KCND2, KCNJ16, KCNJ5, KIAA1654, KIF16B, KIF24, KIF25-AS1, KIF26B, KIF3B, KIR2DL1, KIR2DL4, KIR2DS2,
KIR2DS3, KIR3DL1, KISS1, KLHL1, KLHL11, KRT12, KRT31, KRT35, KRT37, LARGE1, LCOR, LGALS13, LINC00474, LOC220077, LPAL2, LRIT1, LRP1B, LRP5, LRRN2, MAB21L1, MAGEC3, MAMLD1, MAPK4, MC2R, MC3R,
MED14, MGAT3, MGC12488, MIER2, MINDY2, MIR622, MKRN3, MSI1, MTRF1L, MYO1C, MYO3A, NABP1, NCR1, NCR2, NDOR1, NDUFB8, NEB, NEK11, NIN, NOS1, NOVA2, NPAP1, NPHP1, NR2E3, NR5A1,
NUDT7, NXPE4, OR10H2, OR10H3, OR10J1, OR12D3, OR1D2, OR1E1, OR1F2P, OR2B6, OR2F1, OR2J2, OR3A1, OR7C1, P2RX3, P2RX6, PAX3, PAX4, PDE6B, PDX1, PFKFB1, PGR, PLXNB2, PMCHL1, PNRC1,
PPBPP2, PPP1R37, PRKD1, PRKDC, PROP1, PRR5L, PSG2, PTPRB, RAB40A, RASSF2, RBM12B-AS1, RHPN1-AS1, RIOK2, RNF19B, RO60, RPGRIP1, RPL10, RPS6KA6, RREB1, RS1, RSPH6A, RXFP3, S1PR5, SHANK1, SIGLEC8,
SIRPA, SLC2A4, SLC4A3, SLC66A3, SLC6A9, SLITRK2, SMCP, SNCB, SOX14, SP3P, SPAM1, SPRYD7, SPSB3, SSTR3, SSTR5, ST7L, TAF1B, TAS2R1, TAS2R14, TAS2R8, TAX1BP1, TBC1D2B, TBR1, TCEA2, TEAD3,
TEP1, THPO, TIAM2, TIGD6, TLE2, TNFRSF11B, TNNI3K, TRAPPC6A, TRAPPC9, TRBV10-2, TREM1, TSBP1, TTC22, TTLL5, USP29, USP49, USP53, VPS50, WARS1, WRNIP1, ZC3H7B, ZFHX2, ZIC3, ZNF345, ZNF749

Down-regulated or lower (300):
AAR2, ABCB6, ABCG4, ACOT7, ACP6, ACTR1A, ACVR2A, ADCK2, ADRB2, AFTPH, AGMAT, ALS2CL, ANKFY1, ANKH, AP1G2, APBA1, ARAP3, ARGLU1, ARHGEF2, ARL3, ARL8B, ARSD, ASCC1, ASF1B, ATP5MC1,
ATP6V0B, ATP6V1F, AVL9, B4GALT4, BIRC5, BLVRA, BORA, BORCS6, BSN, C11orf58, C2orf42, C5orf22, CALML4, CARS1, CBLL1, CCDC22, CCDC85C, CCL20, CCNE1, CCT4, CD5L, CDC6, CELF2, CELSR3, CFL1,
CLASP1, CLCNKB, CLINT1, CLIP4, CLPX, CMPK1, CNTNAP2, COL6A1, COPZ1, CORO1C, COX6B1, COX7C, CRY2, CRYGD, CSF1R, CYREN, DCTN5, DCUN1D2, DDB2, DDX28, DDX46, DDX54, DGKZ, DHRS11, DIAPH1,
DNAJB12, DNAJC16, DNAJC9, DOCK10, DPY19L1, DTYMK, DYNC1LI1, E2F6, EDEM1, EEF1G, EFCAB11, EIF5A2, ELAVL2, EMC8, EXOC1, FBXL15, FLNB, FRMD4A, FUZ, FXYD1, G6PD, GCFC2, GDE1, GDF15, GEMIN2,
GEMIN7, GLB1L2, GMEB1, GNB1, GNG4, GP1BB, GTPBP3, HAAO, HAND1, HDAC4, HGC6.3, HKDC1, HLA-DRB1, HMGB1, HNF1B, HOXB3, HOXC5, HR, HSD17B10, IARS2, IGH, IL17RC, IL1RN, IL36A, IL36RN,
INPP5J, INPP5K, INPPL1, IQCC, ITGA10, ITGAE, ITGB5, KAT5, KATNB1, KCNAB2, KIAA0586, KIF14, KIF15, KIF18B, KIFBP, KLC2, KLHL36, KSR1, KYNU, LAMB3, LILRA1, LINC02249, LLGL2, LMTK2, LOC79999,
LORICRIN, LRAT, LRCH4, LSM3, M6PR, MAP3K9, MAP4K2, MAPRE3, MATN4, MBTPS2, MCM10, ME3, MED8, MFAP3, MIPEP, MKI67, MNT, MRPL20, MSH6, MTMR14, MYL10, MYL4, MYOD1, NAPG, NCAPH,
NDUFS7, NEURL1, NONO, NRBF2, NUBP2, P4HA2, PART1, PCGF2, PCNT, PDE6D, PDE8A, PDGFRB, PGAM1, PIGK, PIN4, PLEKHO2, PLSCR1, PLXDC1, POFUT1, POLR3F, PPIA, PPIH, PPP3CB, PRDM16, PROSER1,
PRR3, PRSS8, PSEN2, PSMB6, PSME1, PSPC1, PSPN, PTBP1, PTGES3, PTMA, PTPRN, PUF60, PYCR1, QSER1, RAB14, RAB40C, RALGAPB, RANBP6, RANBP9, RCE1, RFK, RNF126P1, RNF38, RNF8, RPL30,
RPL39, RPL7A, RPLP0, RPLP1, RPN1, RPN2, RPS23, RPS29, RPS3, RPS4X, RPS8, RPSA, RRP7A, RUNX2, S100A3, SEC13, SENP2, SEPTIN6, SETD3, SFMBT1, SH2B1, SH3GL1, SKAP2, SLC19A1, SLC25A40,
SLC35F6, SLC49A3, SLC9A5, SMO, SOX15, SOX4, SPDL1, SRSF10, SRSF3, STAT2, STK24, STOML2, TEDAR, THADA, TIA1, TIMELESS, TLX1, TMEM109, TMEM50A, TNFRSF1B, TOLLIP, TOM1, TOP3A, TOP6BL, TP53TG5,
TPX2, TRAF3, TROAP, TRPC1, U2SURP, UBASH3A, UBE2NL, UPF3A, UQCRC1, URI1, USP32, VASH2, VLDLR, VPS37B, VSIG10, WDR3, WRAP53, XBP1, XPO4, ZDHHC6, ZMAT4, ZMIZ2, ZNF280A, ZNF282, ZNF32
